Silenced gene: ZNF347
Species: Homo sapiens
Database: CM4AI KOLF21J CRISPRi Gene Perturbation Atlas, Harmonizome

Up-regulated genes (247):
CAT, XAF1, GAL3ST2, KLRK1, HUS1B, ELOB, MCHR2, ARF3, LGALS7B, MT1M, CYB5R4, FGF6, SCARF1, UHRF1, KLHL24, RASD1, RANGAP1, GART, EPB42, C20orf144, SLC4A1, C19orf67, SLC4A10, PDGFRA, COX7A2,
SLC12A3, ETV4, TAS1R3, FGL2, CFI, OR3A1, DRC5, SLC5A7, C3orf80, CLEC18C, ATIC, TAT, PLPP1, TBC1D21, APIP, STOML3, CIB4, P2RX5, NDUFB3, RIPPLY1, VWA7, ANKRD34A, CALHM1, ITGA10, LGALS12,
TCAF2, DHRS9, PAX9, SFXN3, OR2A25, RHOJ, CAPS, TMEM40, RS1, RLN3, CLEC10A, TNFRSF9, CRNKL1, CIDEA, TRIM29, PNLDC1, PCDHGA2, GPR21, COL12A1, MROH6, KCNA6, H1-8, PCDHGA5, CLDN24, TMEM86A,
OR9A4, THPO, MRC1, AWAT2, AQP1, SLC28A3, NXPE1, CYP4A11, RBIS, SIRAL2, RHBDD1, TMEM213, SYCP1, GIPC3, PPY, KCNN4, HAMP, SI, FMN2, GSTZ1, PROCA1, OTOF, TUBA3D, MUC5AC, BSX,
PCDHA2, GFRA3, TAS2R5, MID1IP1, COPG1, PPP2R1A, NOTUM, DBP, HGF, SLIT1, TSPAN19, FOXF1, ABCB11, SMIM5, TMEM88, MIMS1, CA6, ZKSCAN7, KHDC3L, ALDH3A1, NLRC4, GM2A, IGSF22, MORN1, QRFP,
FNDC9, DCTPP1, SDR9C7, UCP1, GAS2L2, ERMN, GRXCR1, MSRA, TEX19, ADGRL4, ANKRD23, C9orf57, ARMCX2, CIAPIN1, PRM1, MVB12A, LMX1A, TBC1D9, XRCC2, CATIP, SCN11A, ARL5B, CXCL2, LOC107986837, PGAP1,
LOC124902436, GPR22, OR4D9, CHRNA10, CHCHD3, CFAP20DC, PAICS, IRX5, GJA9, SAFB, CFB, REELD1, GOLGA1, UTP3, NUTM2A, POU2F1, ALG14, SOST, CABCOCO1, ANAPC7, KIF19, RPE65, CIMIP1, SIRPG, FABP7,
TM9SF3, ALX4, TGIF2, MCCD1, CANT1, OTP, HHIPL2, B3GNT6, DYNAP, SLC35G5, HSPB3, FABP1, LOXHD1, RAB4A, HRG, LIPH, MARCOL, JAG2, FGL1, NPY2R, MZB1, TUBAL3, CNOT6L, ANAPC10, APLP2,
AVP, TNFRSF25, METTL2A, TMPRSS3, CCDC9B, CERKL, UBQLNL, TBC1D10C, HSPA6, LEUTX, MOGAT2, GPR52, CYTH4, CFAP107, GTSF1, ANKRD33, MYEOV, C6orf58, ZNF775, PLEKHG7, IL19, MUC1, FSHR, FMO2, DNAAF1,
SGK1, NR4A3, SERPINB7, CYP2D6, SLC23A3, RPUSD1, HM13, ALOX15, TRIM15, FHL2, CGAS, CHRM1, LPA, FAM9B, RTL8C, IFNE, LY6G6F, PCDHGB2, DSG3, MYF6, GOLGA8J, VMO1
